Organism: Homo sapiens
Source: Enrichr library LINCS L1000 Chem Pert
Set type: genes differentially expressed after treatment with a drug or compound
Resource: https://clue.io/

Up-regulated or higher (27):
- ABHD4 (abhydrolase domain containing 4, N-acyl phospholipase B)
- BNIP3L (BCL2 interacting protein 3 like)
- CDK14 (cyclin dependent kinase 14)
- CST3 (cystatin C)
- EIF4B (eukaryotic translation initiation factor 4B)
- ERBB3 (erb-b2 receptor tyrosine kinase 3)
- FLI1 (Fli-1 proto-oncogene, ETS transcription factor)
- FOXO4 (forkhead box O4)
- GLUL (glutamate-ammonia ligase)
- GRIA2 (glutamate ionotropic receptor AMPA type subunit 2)
- HADHA (hydroxyacyl-CoA dehydrogenase trifunctional multienzyme complex subunit alpha)
- HMGCS1 (3-hydroxy-3-methylglutaryl-CoA synthase 1)
- HSD17B11 (hydroxysteroid 17-beta dehydrogenase 11)
- MAOA (monoamine oxidase A)
- MAP3K7CL (MAP3K7 C-terminal like)
- MAPT (microtubule associated protein tau)
- MCL1 (MCL1 apoptosis regulator, BCL2 family member)
- PLA1A (phospholipase A1 member A)
- RASGRP3 (RAS guanyl releasing protein 3)
- SEC14L1 (SEC14 like lipid binding 1)
- SQSTM1 (sequestosome 1)
- TFPI (tissue factor pathway inhibitor)
- TLR4 (toll like receptor 4)
- TWF2 (twinfilin actin binding protein 2)
- VNN1 (vanin 1)
- VPS28 (VPS28 subunit of ESCRT-I)
- XK (X-linked Kx blood group antigen, Kell and VPS13A binding protein)

Down-regulated or lower (46):
- LUM (lumican)
- S100P (S100 calcium binding protein P)
- TUBB6 (tubulin beta 6 class V)
- KIT (KIT proto-oncogene, receptor tyrosine kinase)
- MAN1A1 (mannosidase alpha class 1A member 1)
- PTMA (prothymosin alpha)
- PRDX4 (peroxiredoxin 4)
- PRKCB (protein kinase C beta)
- PENK (proenkephalin)
- CD24 (CD24 molecule)
- GRWD1 (glutamate rich WD repeat containing 1)
- TSPYL5 (TSPY like 5)
- GOLT1B (golgi transport 1B)
- CCND2 (cyclin D2)
- CADM1 (cell adhesion molecule 1)
- TPSAB1 (tryptase alpha/beta 1)
- IGHM (immunoglobulin heavy constant mu)
- MGP (matrix Gla protein)
- KRT19 (keratin 19)
- UCP2 (uncoupling protein 2)
- LPCAT1 (lysophosphatidylcholine acyltransferase 1)
- MZB1 (marginal zone B and B1 cell specific protein)
- CHST2 (carbohydrate sulfotransferase 2)
- CPA3 (carboxypeptidase A3)
- ERGIC2 (ERGIC and golgi 2)
- PCP4 (Purkinje cell protein 4)
- SFRP1 (secreted frizzled related protein 1)
- MAL (mal, T cell differentiation protein (MAL blood group))
- SOX4 (SRY-box transcription factor 4)
- NDN (necdin, MAGE family member)
- HOPX (HOP homeobox)
- OBSL1 (obscurin like cytoskeletal adaptor 1)
- ISLR (immunoglobulin superfamily containing leucine rich repeat)
- MMP7 (matrix metallopeptidase 7)
- ODC1 (ornithine decarboxylase 1)
- TGFBI (transforming growth factor beta induced)
- MELK (maternal embryonic leucine zipper kinase)
- PEG3 (paternally expressed 3)
- IL1R1 (interleukin 1 receptor type 1)
- TPD52L1 (TPD52 like 1)
- RBP1 (retinol binding protein 1)
- TSPAN13 (tetraspanin 13)
- PRDX2 (peroxiredoxin 2)
- SLC5A6 (solute carrier family 5 member 6)
- DCN (decorin)
- ADGRG2 (adhesion G protein-coupled receptor G2)

Gene list: LJP007 HEPG2 24H-HG-14-10-04-10
